RA (rheumatoid arthritis) C0003873 human GSE1919 sample 110
Homo sapiens, Enrichr library Disease Perturbations from GEO

Study: GSE1919
Set type: genes differentially expressed in disease samples or models against controls
Resource: http://www.ncbi.nlm.nih.gov/geo/

Up-regulated or higher (286):
HLA-DMA, RPS8, DYNLL1, HCK, HLA-DRB4, MARCO, COL6A1, FCGR3A, RAP1BL, FUCA1, CD74, CCL18, CCL19, GAS6, PLXNB2, JCHAIN, LRRC15, CEMIP, IGL, RNASE1, ITM2B, ARRB2, FTH1P20, PSMB10, ACP2,
VCAM1, LAIR1, TUBA1B, SFXN3, MRC2, MMP9, FOLR2, ISLR, FCGR1A, STAT1, ARPC1B, COL3A1, MYD88, PLEK, MXRA5, ARPC5, SPCS2P4, HLA-DPB1, PPP1CA, IGHM, TMSB4X, FTH1, GRN, PSME1, CORO1A,
C2, COX6C, IL32, P4HB, TUBB, LYZ, ITGB2, TNFRSF1B, VAMP8, SLCO2B1, TYMP, COMT, LILRB4, GMFG, PGAM1, RGS19, AKR1A1, STARD7, GAA, ATP6AP1, PKM, THY1, CTSC, PLAU, PTTG1IP,
YWHAB, S100A11, TAGLN2, CTSK, IFITM1, PRDX4, PIM2, PFN1, HK3, S100A8, AIF1, YWHAH, ARHGAP4, CD99, LOXL1, LOC647506, MT1G, BGN, PRDX1, LOC100133583, HMGN1, CTSH, CXCR4, HLA-A, PTPRCAP,
CXCL12, HLA-DQA1, CTSL, COX6A1, LOC100133484, ATP1B1, ATP6V0B, PTPA, GNAI2, NPC2, PRSS23, PDPN, TMSB10, SDC1, FBP1, LCP1, GLB1, PAPSS1, ACTB, HLA-C, AP2S1, CSK, GPX1, CSN1S1, IGHA2,
RAC2, MARCKS, SDCBP, SSR4, ACTR3, CLIC1, TIMP1, CPVL, CLTA, LUM, SNX3, IL7R, PLOD3, RPL27A, SERPINA1, IGHG4, BASP1, THEMIS2, LOC100134331, RAB31, CCR1, NCF1, F13A1, LITAF, PLEKHO2,
GZMK, HLA-G, IGFBP7, ISG15, TNFAIP6, DPYSL3, RAC1, EPB41L3, TAPBP, IFNGR2, LOC100133842, SYNGR2, MMP1, TRBC1, OAZ1, CCL5, DAZAP2, EZR, ADGRE5, UCP2, PTPRC, COL1A2, UBE2L6, SDC3, TXN,
TPP1, TGFBI, XBP1, SLC31A2, LIPA, TMBIM6, FCGR3B, CD79A, CD53, GZMA, SELENOP, COL1A1, IFI30, SERPINF1, PTGDS, CXCL1, C1QB, ANGPTL2, ALDH2, WAS, TSPO, PLSCR1, FCER1G, HLA-DQB1, PSMB9,
NMI, CAPG, MMP3, CD52, LASP1, CHI3L2, HLA-DMB, CD14, HLA-DPA1, CKAP4, IL23A, CXCL9, ARHGDIB, SRGN, SPARC, LOC100127933, CD163, PSME2, LTA4H, ADAM8, VSIG4, GUSBP11, CD63, PLAAT4, TADA3,
LHFPL2, PSMB2, CAPZB, GSTO1, FKBP2, STAB1, TNFSF10, ARPC2, LPXN, ATP5F1A, NPTN, IL2RG, HMGN2, DDOST, HCLS1, VOPP1, TNC, IGLV3-25, SECTM1, PEA15, RNASE6, CAP1, ETHE1, HLA-F, CD37,
S100A9, DNAJC25, IFI27, ANXA2, NID2, HLA-DRA, FCGRT, PPT1, CCL13, FPR3, MICB, PLTP, EMP3, GAP43, CD2, RPS2, SPP1, PCOLCE, UBD, AP1B1, LST1, LCP2, PXDN, TYROBP, CYFIP1,
COL5A2, LOC100132430, CYBA, IGKC, LAPTM5, GANAB, IGHV4-31, FCGR2B, RPS13, HLA-DRB3, WARS1

Down-regulated or lower (314):
ACKR1, ACLY, ACTA1, ACTA2, ACTN4, ADGRF5, ADH1A, ADH1B, ADH1C, ADIPOQ, ADIPOR2, ADIRF, ADM, AGPAT2, AHNAK, AKR1B1, AKR1C1, AKR1C3, ALDOA, ANP32B, ANXA1, APLP2, APOC1, APOD, APOE,
AQP1, ARID5B, ARL2, ASS1, ATF4, ATP5ME, ATP5PO, BHLHE40, BMERB1, BTG1, BTG2, BUD31, C4A, CALCOCO1, CAVIN1, CCL14, CCL3, CCN1, CCN5, CCNI, CD34, CDC42EP4, CDKN1A, CDO1, CEBPA,
CEBPB, CEBPD, CFD, CFH, CHI3L1, CIRBP, CLDN5, CLEC3B, CLIC5, CLU, COL4A2, COX7A1, COX7C, COX8A, CRYAB, CSNK1E, CTSD, CXCL2, CYB5R3, CYP4B1, DDIT3, DDIT4, DDX21, DDX39B, DEPP1,
DNAJB1, DPYSL2, DSTN, EEF1B2, EEF1D, EEF1G, EEF2, EGR1, EIF1, EIF3B, EIF3CL, EIF3G, EIF4A2, EIF4EBP1, ELOC, FABP4, FADS1, FAM107A, FASN, FAU, FBL, FBLN2, FGL2, FHL1, FKBP4,
FKBP5, FOS, FOSB, FOSL2, FOXO1, FOXO3, G0S2, GABARAPL1, GADD45A, GADD45B, GBE1, GDF15, GEM, GGT5, GLRX, GLUL, GPD1, GPX3, GPX4, GRK5, GSN, GYPC, H1-10, HBA1, HBB,
HBEGF, HEBP2, HINT1, HNRNPA1, HNRNPA1P50, HSP90AA1, HSP90AB1, HSPA1B, HSPA5, HSPA6, HSPB1, HSPD1, ID1, ID3, IER2, IER3, IGFBP4, IGFBP6, IL1R1, IMPDH2, INHBB, ITGA7, JUNB, JUND, KLF4,
KLF9, LDHB, LIPE, LMNA, LMOD1, LOC100133662, LOC728844, LOC730004, LPL, LTBP4, MAFF, MAOA, MAP1LC3B, MAPRE3, MT1A, MT1B, MT1E, MT1F, MT1H, MT1M, MT1X, MT2A, MT3, MTHFD2, MXI1,
MYC, MYH11, MYL9, NACA, NFE2L1, NFIL3, NFKBIA, NME1-NME2, NME2, NNMT, NOTCH3, NOVA1, NR1D1, NUCLEOLIN, NUPR1, PCBP2, PCK1, PER1, PFDN5, PIM1, PLA2G2A, PLIN1, PLIN2, PLPP3, PMP22,
PNPLA2, PPL, PPP1R15A, PSAP, PTMA, PTMS, RAMP2, RBM3, RBP4, RERE, RGS16, RHOB, RNASE4, RPL10, RPL10A, RPL12, RPL13, RPL14, RPL17, RPL18, RPL19, RPL21P39, RPL22, RPL23, RPL23AP74,
RPL24, RPL27, RPL28, RPL3, RPL30, RPL31, RPL32, RPL34, RPL35, RPL36A, RPL37A, RPL38, RPL41, RPL5, RPL6P10, RPL7, RPL8, RPL9, RPLP2, RPS10, RPS11, RPS12, RPS15, RPS16, RPS18,
RPS20, RPS23, RPS24, RPS25, RPS27, RPS28, RPS29, RPS3A, RPS4X, RPS5, RPS6, RPS9, RRAD, RTL8C, S100A13, SASH1, SCD, SDC4, SELENBP1, SERPINA3, SERPINE1, SERPING1, SF3B2, SFRP1, SH3BP5,
SLC25A1, SLC2A3, SLC39A14, SNCG, SNORA21, SNRPA, SOD1, SORBS3, SPARCL1, SPRY1, SREBF1, SRPX, SSRP1, STOM, SUN2, TACC1, TAGLN, TGFBR2, TGFBR3, TIMP3, TIMP4, TKT, TLE5, TMT1A, TNS2,
TNXB, TOMM7, TPSAB1, TRAF3IP2, TSC22D3, TSPAN7, TXNIP, UGDH, VAT1, VEGFA, YBX3, ZBTB16, ZFP36, ZFP36L2
